LJP006 A549 24H-QL-XII-47-10
Homo sapiens, Enrichr library LINCS L1000 Chem Pert

Set type: genes differentially expressed after treatment with a drug or compound
Resource: https://clue.io/

Up-regulated or higher (219):
GEM, ITGAV, MET, NR3C1, CLK4, CHST2, DAPK3, SLC35G2, EGR2, CFLAR, IFRD1, FLNA, UPP1, TNFAIP3, EHD1, SLC31A2, HEY1, IRS2, ZNF331, LOXL2, BTG1, SERTAD2, KLF10, TNC, ZFP36,
S100A2, SAMD4A, VEZF1, TIPARP, LPXN, PMAIP1, EGFR, PLPP3, KRT17, ID4, SPAG9, TPBG, GADD45B, H2BC12, PELI1, PTX3, MIR22HG, LAMB3, KLF7, TUT7, KRT7, BIK, HMOX1, PPP1R10, NFKB2,
STK26, RLF, UBR4, SYNJ2, TFPI2, DUSP6, EFNB2, KDM6B, SIRT1, SPRY2, TENT5A, MMP3, ZNF24, NFKBIE, ZC3H12A, ATF3, SIK3, TNFAIP6, PMP22, N4BP2L1, HBEGF, HIVEP2, CD52, AREG, DDX3Y,
TNFRSF12A, SDC4, TAGLN2, CCN1, SIK1, NDRG1, RCAN1, ZNF274, ISG20, IER3, GADD45A, ITGB4, F11R, BIRC2, NUP58, ANKRD12, TUFT1, NFATC1, TNFRSF10B, CDKN1A, CSRNP2, COL4A1, IER2, TSC22D2, BMP2,
DUSP5, FGF2, NFKBIA, BTG3, EPAS1, H2BC5, ARID4B, FOXO3, FOSB, NR4A3, GOLGA8A, ANKRD28, SWAP70, RIOK3, CXCL2, ADM, ANKRD10, VEGFA, NBPF10, KDM5B, TICAM1, APOLD1, RELB, SLC35F2, TBX2,
CXCL8, BMP7, MAFF, FOSL1, SPHK1, LGALS3, IER5, BIRC3, AMOTL2, INHBA, RNF19B, CHIC2, PER1, TNFAIP2, KLF6, DRC9, BCL10, C3orf52, MAP2K3, IL11, MYC, NOTCH2NLA, AHNAK, CXCL3, EGR3,
NIBAN1, COBL, PCBP2, SRSF7, ELL2, ICAM1, PLK2, FOS, INPP1, DUSP1, ATP2B1, ADGRE5, SOX9, TMEM158, GLS, TNIP1, EGR1, LIF, UBXN7, KLF4, IL6, ETS1, JUNB, TRIB1, CYLD,
TRAF1, SOCS2, TGFA, YRDC, CXCL1, NR4A2, GPRC5A, MFHAS1, TAF1D, PPP1R15A, PLAU, H1-2, SLC16A3, MED13, RGCC, JUN, LAMC2, EIF4A1, KDM3A, SNAPC1, AQP3, EFNA1, GCH1, SPEN, PSPC1,
MCL1, RNMT, EPHA2, PHLDA1, RBM34, DNAJB2, RYBP, PLAUR, NPC1, CX3CL1, ARAP2, KLF11, CSGALNACT2, PRSS21, KLF9, CD9, TNPO1, EIF1, SERPINE1

Down-regulated or lower (146):
ADD3, AEBP1, AGR2, AKR1B10, ALDH1A1, APOH, ASNS, ATP6V0E2, B3GNT1, BCHE, BDH2, BID, CA12, CALD1, CALM1, CCNA2, CD14, CD24, CDK1, CES1, CFH, CFI, CHEK2, COL1A2, CP,
CSTA, CXCL12, DAG1, DDIT4, DEFB1, DLGAP5, DNM1, DPYSL2, E2F8, EVL, F2R, FBLN1, FGA, FGB, FGFR4, FGG, FLRT2, FTO, GALNT12, GGH, GINS1, GINS2, GLCE, GPX3, GREB1,
HLTF, HSPA1A, HSPA8, IDH1, IGFBP1, ISYNA1, ITGA4, KIF20A, LAMB1, LAMP5, LAPTM4B, LCN2, LIPA, MAD2L1, MAGED1, MANSC1, MAOB, MAP2K6, MARCKSL1, MATN2, MCAM, MDK, ME1, MGP, MGST2,
MLPH, MTUS1, MYCBP, MYD88, MYH10, MYLK, NAE1, NAT1, NCAPG2, NDN, NDRG3, NHERF1, NME4, NR2F1, NR2F6, NREP, OLFM4, OLFML3, PBK, PBX1, PCLAF, PCYOX1, PDIA4, PECR, PHGDH,
PIR, PLBD1, POLE2, PRKAR2B, PRUNE2, PSAT1, PSIP1, PSPH, PTGIS, PTPN6, PYCR1, QPRT, RAD51AP1, RARRES1, RBP1, RHOBTB3, RNASE4, RNASE6, RNASET2, RRM2, S100A8, S100A9, SCGB2A1, SCP2, SHCBP1,
SKP2, SLC27A2, SLPI, SNAP25, SNRNP25, SPC25, SPP1, SPTSSA, STEAP1, STMN1, TBC1D16, TIMELESS, TMEM14A, TMEM97, TNFSF10, TPM1, TSKU, TSPAN12, TSPAN13, TSPAN6, VTCN1
